Organism: Homo sapiens
Source: Enrichr library LINCS L1000 Chem Pert
Set type: genes differentially expressed after treatment with a drug or compound
Resource: https://clue.io/

Up-regulated or higher (30):
- DNAJB2 (DnaJ heat shock protein family (Hsp40) member B2)
- PPID (peptidylprolyl isomerase D)
- HSD17B11 (hydroxysteroid 17-beta dehydrogenase 11)
- NPAS2 (neuronal PAS domain protein 2)
- ITGBL1 (integrin subunit beta like 1)
- PDIA5 (protein disulfide isomerase family A member 5)
- ALDOA (aldolase, fructose-bisphosphate A)
- BET1 (Bet1 golgi vesicular membrane trafficking protein)
- EXT1 (exostosin glycosyltransferase 1)
- CYP2W1 (cytochrome P450 family 2 subfamily W member 1)
- TUBB6 (tubulin beta 6 class V)
- CDH3 (cadherin 3)
- SMC1A (structural maintenance of chromosomes 1A)
- HMOX1 (heme oxygenase 1)
- DTNA (dystrobrevin alpha)
- CYSLTR2 (cysteinyl leukotriene receptor 2)
- CROCCP3 (CROCC pseudogene 3)
- MVB12B (multivesicular body subunit 12B)
- ATRAID (all-trans retinoic acid induced differentiation factor)
- CMAS (cytidine monophosphate N-acetylneuraminic acid synthetase)
- ATP8B2 (ATPase phospholipid transporting 8B2)
- NR3C1 (nuclear receptor subfamily 3 group C member 1)
- SYTL2 (synaptotagmin like 2)
- ASRGL1 (asparaginase and isoaspartyl peptidase 1)
- USP7 (ubiquitin specific peptidase 7)
- COX7B (cytochrome c oxidase subunit 7B)
- NTRK2 (neurotrophic receptor tyrosine kinase 2)
- CLEC1B (C-type lectin domain family 1 member B)
- ERLIN1 (ER lipid raft associated 1)
- SLC27A3 (solute carrier family 27 member 3)

Down-regulated or lower (35):
- ABCA4 (ATP binding cassette subfamily A member 4)
- ADAM17 (ADAM metallopeptidase domain 17)
- ADM (adrenomedullin)
- APOOL (apolipoprotein O like)
- ARHGAP25 (Rho GTPase activating protein 25)
- CALCRL (calcitonin receptor like receptor)
- CAPN10 (calpain 10)
- CAPNS1 (calpain small subunit 1)
- CCDC40 (coiled-coil domain 40 molecular ruler complex subunit)
- CCL5 (C-C motif chemokine ligand 5)
- CENPQ (centromere protein Q)
- COG7 (component of oligomeric golgi complex 7)
- CREBL2 (cAMP responsive element binding protein like 2)
- CRYGC (crystallin gamma C)
- DBP (D-box binding PAR bZIP transcription factor)
- DNAH3 (dynein axonemal heavy chain 3)
- EHMT1 (euchromatic histone lysine methyltransferase 1)
- ELK1 (ETS transcription factor ELK1)
- GADD45B (growth arrest and DNA damage inducible beta)
- GHR (growth hormone receptor)
- GP2 (glycoprotein 2)
- GRN (granulin precursor)
- H2BC5 (H2B clustered histone 5)
- HLA-DOA (major histocompatibility complex, class II, DO alpha)
- HLF (HLF transcription factor, PAR bZIP family member)
- ITCH (itchy E3 ubiquitin protein ligase)
- KLHL23 (kelch like family member 23)
- MYL9 (myosin light chain 9)
- NALF2 (NALCN channel auxiliary factor 2)
- NPRL3 (NPR3 like, GATOR1 complex subunit)
- PIN1 (peptidylprolyl cis/trans isomerase, NIMA-interacting 1)
- PRKACA (protein kinase cAMP-activated catalytic subunit alpha)
- SMC4 (structural maintenance of chromosomes 4)
- STAT5B (signal transducer and activator of transcription 5B)
- TIMM17B (translocase of inner mitochondrial membrane 17B)

Set: CPC013 ASC 24H-BRD-K86761848-10.0
